Liver RNA M1 Module (Turquoise) PMID26900923
Mus musculus, Enrichr library HDSigDB Mouse 2021

Study: PMID:26900923
Set type: gene signatures collected for Huntington's disease research
Resource: https://www.hdinhd.org/

Genes (1118):
A1cf, Abca6, Abcb7, Abcc2, Abcc3, Abi2, Abl2, Acap2, Acsm5, Actn1, Acvr2a, Adcy6, Adgrg2, Adnp, Aebp2, Aff4, Aftph, Agfg1, Agl, Ahctf1, Akap10, Akap11, Akap8, Akap8l, Akap9,
Alg10, Amdhd2, Ankhd1, Ankrd11, Ankrd27, Ankrd28, Ankrd37, Anxa7, Ap3b1, Ap3s1, Apc, Apob, Ar, Arap2, Arfgef1, Arfgef2, Arhgap21, Arhgap42, Arhgap5, Arhgap6, Arhgef12, Arid1b, Arid2, Arid4a, Arid4b,
Arih1, Arih2, Arl5a, Arl5b, Arl6ip1, Ascc3, Ash1l, Asxl2, Atf1, Atf7, Atg2b, Atl3, Atm, Atmin, Atn1, Atp11b, Atp11c, Atp1b1, Atp6ap2, Atp6v1a, Atp6v1c1, Atp6v1d, Atp7a, Atrnl1, Atrx,
Atxn2l, Atxn7l3, Axin1, Azi2, Azin2, B3glct, B3gnt2, Bace1, Bach1, Bag4, Bend7, Bhlhe40, Bhlhe41, Birc6, Bmi1, Bmp2k, Bmpr1a, Bmpr2, Bnip3l, Bpnt2, Bptf, Braf, Brd1, Brd4, Bri3,
Brip1, Brms1l, Brpf3, Brwd3, Btbd7, C1galt1, C2cd3, Cables2, Camk2n1, Camk4, Camsap3, Capn7, Capza2, Casc3, Cask, Casp8ap2, Cast, Cbfa2t2, Cbl, Cblb, Cbx5, Ccdc152, Ccdc186, Ccdc50, Ccdc71l,
Ccdc93, Ccnt1, Ccny, Cd2ap, Cd47, Cd99l2, Cdc40, Cdc42bpa, Cdc42bpg, Cdh2, Cdk12, Cdk13, Cdk19, Cdk2, Cdk6, Cdk8, Cdkl5, Cds2, Cdv3, Cdyl, Cebpg, Cecr2, Cenpl, Cep152, Cep170,
Cep295, Cep43, Cep68, Cep83, Cert1, Cfap20, Cfhr1, Cgrrf1, Chd1, Chd2, Chd8, Chmp3, Chsy3, Chtf8, Chuk, Cic, Clcn5, Cldn12, Clmn, Cln6, Clta, Cnot1, Cnot2, Cnot6, Cnot6l,
Cnot7, Cnppd1, Cnst, Cobll1, Cpeb1, Cpeb3, Cpsf7, Crbn, Crebbp, Crebl2, Crkl, Cry2, Csde1, Csgalnact2, Csnk2a2, Ctdsp1, Ctdspl2, Ctns, Ctsh, Cul3, Cul4b, Cyp1a1, Cyp46a1, Cyth1, Daam1,
Dag1, Dbp, Dcaf12, Dcaf17, Dcaf6, Dcaf8, Dclre1c, Dcp2, Dcun1d4, Ddb2, Ddi2, Ddx3x, Dek, Dennd11, Dennd1b, Dennd4a, Dennd4c, Dennd5b, Dennd6a, Deptor, Dgcr8, Diaph2, Dip2c, Dipk2a, Dkc1,
Dlg1, Dnaja2, Dnajb14, Dnajc13, Dsc2, Dsg2, Dsp, Dstyk, Dtnbp1, Dusp16, Dvl2, Dync1li1, Dync1li2, Ecpas, Eea1, Eed, Eef2k, Efr3a, Eif3a, Eif4b, Eif4ebp1, Eif4ebp2, Eif5, Elf1, Elf2,
Elf5, Elk4, Eml5, Enpp1, Ep300, Epb41l5, Epc1, Epc2, Epha1, Epop, Eps15, Erap1, Erbin, Ercc6, Ercc6l2, Ergic2, Eri1, Erlec1, Esco1, Eva1a, Exoc6, Ezh2, F5, Fam120a, Fam135a,
Fam168b, Fam199x, Fam20b, Fam72a, Fam76a, Fam76b, Fam8a1, Fam91a1, Fam98c, Far2, Farp2, Fbxl20, Fbxl5, Fbxo28, Fbxo30, Fbxo38, Fbxo9, Fcho2, Fchsd2, Fech, Fgd6, Fgfrl1, Flcn, Flii, Fnbp4,
Fnip1, Fnip2, Foxj3, Foxk1, Foxn2, Foxn3, Foxo3, Foxo4, Frs2, Fryl, Fto, Fubp3, Fxr1, Fyttd1, Fzd4, Gab1, Gabarapl1, Gabpa, Gabpb2, Gan, Garre1, Gas2l3, Gatad1, Gatad2b, Gclm,
Gcnt2, Ggps1, Gigyf1, Gjb6, Gkap1, Glcci1, Glce, Gmfb, Gna12, Gna13, Gnaq, Gng12, Gnl3, Gns, Gp1ba, Gpbp1, Gpbp1l1, Gprin3, Grem2, Grpel2, Grsf1, Gsk3a, Gtf2h1, Gtf2i, Gtf3c4,
Gtpbp2, Gxylt1, H2az2, Haus4, Hbs1l, Hcfc2, Hdac11, Hdgf, Heca, Hectd4, Herpud2, Hhex, Hif1a, Hif1an, Hipk1, Hipk2, Hipk3, Hjurp, Hmbox1, Hook2, Hook3, Hp1bp3, Hsd17b6, Hsd3b9, Hsf2,
Hyls1, Ids, Igf2r, Ikzf5, Il20rb, Ildr2, Ilf3, Imp3, Ing1, Ing2, Ino80, Ino80d, Inpp1, Inpp4a, Inpp5f, Insr, Ints6, Ip6k1, Ipo5, Iqgap2, Iqsec2, Irs1, Isg20l2, Itga1, Itgav,
Itgb1, Itpr2, Itprid2, Itsn2, Iws1, Jade1, Jade3, Jag1, Jak2, Jmy, Josd1, Kansl1l, Kansl2, Kansl3, Kat2b, Kbtbd2, Kcmf1, Kctd21, Kdm2a, Kdm4b, Kdm5a, Kdsr, Kidins220, Kif16b, Kif1b,
Kif21a, Kif2a, Klb, Klf12, Klf16, Klf3, Klhdc3, Klhl11, Klhl12, Klhl15, Klhl2, Klhl28, Klhl3, Klkb1, Kpna3, L3hypdh, Lactb, Large1, Larp1b, Lats1, Lbr, Lcor, Lcorl, Lima1, Lin54,
Lin7c, Lin9, Lmbrd1, Lmbrd2, Lnpep, Lpar2, Lrch3, Lrit1, Lrp2bp, Lrp6, Lrrc15, Lrrc58, Lsm14a, Luc7l3, Luzp1, Lyrm4, Macf1, Map2k5, Map4k3, Mapda, Mapk1, Mapk4, Mapk6, Mapk8, Mapre2,
Marchf5, Marchf7, Marchf8, Marf1, Mark4, Matr3, Mau2, Mbd5, Mbnl1, Mbtd1, Mbtps1, Mcc, Mcl1, Mcm9, Mcmbp, Mcoln1, Mctp2, Mdm4, Mecp2, Med13, Med13l, Med14, Mef2d, Megf9, Met,
Mex3c, Mff, Mfn1, Mga, Mgrn1, Mia2, Mib1, Micall1, Mier1, Mier3, Mims1, Mindy4, Mir22hg, Mkln1, Mob1a, Mob1b, Mob3c, Mon2, Mospd2, Mrpl9, Msh3, Msl1, Msl2, Mta1, Mtdh,
Mtf2, Mtm1, Mtmr1, Mtmr3, Mtpn, Mtr, Mtus1, Mxd4, Mxi1, Myo10, Myo18a, Myo6, Mysm1, Mzt1, N4bp2, Naa30, Naa50, Nab1, Nanos1, Narf, Nasp, Nbeal1, Nbn, Ncapd3, Nckap1,
Ncoa1, Ncoa2, Ncoa6, Ncor1, Nectin3, Nedd1, Nedd4, Nek7, Nf1, Nfat5, Nfatc3, Nfe2l2, Nfib, Nfix, Nfx1, Ngef, Nhlrc3, Nipbl, Nlrc3, Nmt2, Nox4, Npat, Npc1, Npepps, Nptn,
Nr1d2, Nr2c2, Nr3c2, Nrip1, Nsun4, Ntrk1, Nucleolin, Nudt3, Nufip2, Nup153, Nup50, Nup54, Nup62cl, Nxt2, Oga, Ogt, Onecut2, Osbpl2, Otud1, Otud4, Ovgp1, Oxsr1, P2ry1, P2ry2, Paip1,
Pan3, Pank2, Pank3, Pard3, Patl1, Paxip1, Pbrm1, Pbx1, Pcbp2, Pcf11, Pcgf3, Pcgf5, Pcm1, Pcmtd1, Pcsk4, Pcyox1, Pcyt1a, Pdcd2, Pdcd6ip, Pdik1l, Pdpk1, Pdpr, Pds5a, Peli2, Per3,
Pgap1, Pggt1b, Phactr4, Phc1, Phc3, Phf1, Phf10, Phf13, Phf20, Phf3, Phf7, Phip, Phldb2, Phlpp1, Phlpp2, Pi4ka, Pi4kb, Pias1, Pias2, Pigx, Pik3ap1, Pik3ca, Pik3cb, Pip4p2, Pip5k1a,
Pitpnb, Pitpnm2, Pkd1, Pkd1l3, Pkn2, Pla2g12a, Plbd2, Plcb1, Plcg1, Plcl2, Plec, Plekha3, Plekha6, Plekhf2, Plekhg3, Plekhm1, Pnpla8, Pogk, Pola1, Pola2, Polk, Polr2m, Pon3, Pparg, Ppm1a,
Ppp1cb, Ppp1r12a, Ppp1r15a, Ppp1r3e, Ppp2cb, Ppp2r3a, Ppp2r5a, Ppp3ca, Ppp3cb, Ppp3r1, Ppp4r3b, Ppp6r3, Prkaa2, Prkacb, Prkcd, Prkce, Prkd3, Proser1, Prpf18, Prpsap1, Prr16, Prrc2b, Prrc2c, Prrg4, Prxl2c,
Psd3, Psip1, Ptar1, Ptbp2, Pten, Ptp4a2, Ptpn12, Ptpn4, Ptprd, Ptprg, Ptprk, Pum1, Pum2, Purb, Pwwp3b, Qser1, R3hdm2, Rab20, Rab21, Rab22a, Rab3ip, Rab5a, Rab5b, Rabep2, Rabgap1,
Rabgap1l, Rabggtb, Rad21, Rala, Ralgps2, Ranbp3l, Rap1b, Rap1gds1, Rapgef2, Rapgef6, Rasa1, Rasa2, Rassf3, Rassf8, Rb1cc1, Rbbp4, Rbbp6, Rbfox2, Rbm15, Rbm25, Rbm33, Rbm47, Rbms1, Rbpms2, Rc3h1,
Rc3h2, Rcbtb1, Rdx, Reck, Rel, Reps1, Reps2, Rere, Resf1, Rest, Rev3l, Rfx7, Rgr, Rhoq, Ric1, Rif1, Ripk1, Ripk2, Rlim, Rmnd5a, Rmp64, Rnd3, Rnf11, Rnf111, Rnf115,
Rnf138rt1, Rnf139, Rnf145, Rnf146, Rnf19a, Rnf19b, Rnf2, Rnf214, Rnf227, Rnf24, Rnf39, Rnf44, Rock1, Rock2, Rora, Rp9, Rprd2, Rps27, Rragc, Rrn3, Rsbn1, Rsbn1l, Rsf1, Rundc3b, Rwdd2a,
Rxylt1, Rybp, Ryk, S100pbp, Sack1g, Sall1, Samd8, Samtor, Sap30l, Sass6, Sbds, Sbno1, Scaf11, Scamp1, Sec24b, Sec31b, Sec61a2, Sec62, Seh1l, Sephs1, Serinc1, Serinc4, Serpina6, Sertad2, Sesn3,
Setd1b, Setd2, Setd5, Setdb2, Sfmbt1, Sfr1, Sgk3, Sgms1, Sgtb, Sh3bgrl2, Sh3d19, Sh3glb1, Shf, Shoc2, Shprh, Shroom2, Sik2, Sik3, Sin3a, Sinhcaf, Sipa1l2, Sirt1, Slc17a2, Slc17a5, Slc19a1,
Slc20a1, Slc25a37, Slc25a46, Slc26a11, Slc30a4, Slc35a5, Slc37a3, Slc40a1, Slc4a7, Slc60a1, Slc6a6, Slc6a9, Slc71a2, Slc9a6, Slf2, Slk, Smad2, Smad4, Smad5, Smc5, Smc6, Smg1, Smg6, Smim1, Smurf1,
Smurf2, Snap29, Snhg5, Snhg6, Snrk, Snrnp48, Sntb2, Snx13, Snx16, Snx18, Snx2, Snx30, Soat2, Socs4, Socs7, Son, Sorbs1, Sos1, Sos2, Sox12, Sox6, Sp3, Spag9, Spast, Spata13,
Spc25, Spen, Spin1, Spopl, Sppl2a, Spred1, Srd5a3, Srek1, Srrm1, Srrm2, Stag2, Stam, Stard4, Stim1, Stk24, Strap, Strbp, Strn, Stx12, Suds3, Suz12, Swap70, Syf2, Syne2, Syne3,
Tab3, Taf1d, Taf5l, Tanc2, Taok1, Tapt1, Tasor, Tbc1d12, Tbc1d15, Tbc1d16, Tbc1d20, Tbc1d24, Tbcel, Tbl1x, Tc2n, Tenm3, Tent4b, Terf1, Tesk2, Tet3, Tex10, Tex30, Thap4, Thrb, Tial1,
Timm44, Timm9, Tinf2, Tiparp, Tlk1, Tlk2, Tmco4, Tmem106b, Tmem127, Tmem131, Tmem131l, Tmem170b, Tmem184b, Tmem185a, Tmem245, Tmem38b, Tmem63b, Tmtc2, Tmtc3, Tmtc4, Tmx3, Tmx4, Tnfrsf19, Tnks, Tnks2,
Tnpo1, Tnrc6b, Tollip, Tom1l1, Top2b, Topors, Tpr, Traf4, Traf6, Trappc8, Trim28, Trim33, Trim8, Trio, Trip11, Trip4, Trpm7, Trrap, Tsc2, Tshz1, Tspan12, Ttbk2, Ttc19, Ttc3, Ttc9c,
Ttll5, Tut4, Tut7, Twsg1, Txlng, Txnrd1, Ube2e3, Ube2g1, Ube2q1, Ube2q2, Ube3c, Ubl3, Ubn1, Ubr3, Ubtd2, Ubxn7, Ugcg, Ugp2, Ugt1a1, Uhmk1, Uhrf2, Upf2, Usf2, Usf3, Usp22,
Usp25, Usp28, Usp3, Usp32, Usp45, Usp53, Usp9x, Utp3, Utrn, Vamp3, Vcpip1, Vegfa, Vegfb, Vezf1, Vezt, Vps11, Vps13b, Vps13c, Vps13d, Vps26a, Vps35, Vps54, Vwce, Wac, Wapl,
Wars2, Washc4, Wasl, Wdfy1, Wdfy2, Wdfy3, Wdr20, Wdr26, Wdr45, Wdr5, Wdtc1, Wipi1, Wwc2, Wwp1, Wwtr1, Xdh, Xiap, Xkr9, Xpo4, Xpo6, Xpo7, Xrn1, Xrn2, Xylb, Yaf2,
Yes1, Ypel3, Ypel5, Yy1, Zbed6, Zbtb1, Zbtb11, Zbtb12, Zbtb2, Zbtb33, Zbtb34, Zbtb38, Zbtb44, Zbtb7a, Zc3h11a, Zc3h12c, Zc3h14, Zc3h8, Zcchc14, Zcchc2, Zdhhc17, Zdhhc20, Zdhhc23, Zfand3, Zfand6,
Zfas1, Zfc3h1, Zfhx3, Zfp30, Zfp36l2, Zfp91, Zfp957, Zfx, Zfyve16, Zhx1, Zhx3, Zmym2, Zmym5, Zmynd11, Znrf3, Zranb1, Zyg11b, Zzz3
